Gene list: Genes Up-Regulated In Genes Changed In HDACi 106 Vs Vehicle Treated Healthy Donor Blood Cells GSE30933
Species: Homo sapiens
Database: Enrichr library HDSigDB Human 2021
Study: GSE30933
Set type: gene signatures collected for Huntington's disease research
Resource: https://www.hdinhd.org/

Genes (1686):
ELF1, SIRT1, ZHX3, PPHLN1, HBQ1, TEX30, NAMPT, SLITRK4, MORC4, HELQ, PAG1, EPS8, PPP1R2P1, CNOT8, SP4, HIF1A, SCNN1A, GMFG, MKLN1, GPR65, TBL1XR1, CXCL6, RPL39L, EPB41L5, PDE6D,
DLG4, PDE4A, SLC38A2, METTL9, MTF2, STIM2, PGBD1, NDE1, RAP1B, IL18, CEBPZ, UBALD2, METTL2B, KLF6, NDFIP2, CBL, H4C6, IVNS1ABP, SBDS, CORO6, HES6, TMEM50A, LATS2, ZNF664, ATXN1,
AVPI1, RADX, NRIP1, MARCHF7, FERMT2, CDKN2AIP, DUSP14, H4C4, TRIM69, ABHD17B, USP48, IQCN, DNM3, DR1, NDFIP1, IFNGR1, CHST7, NTN5, KANK3, FER, SPON1, TMEM45B, LYST, RGS1, PHF20L1,
GALK2, ARHGEF7, NRBP2, SGIP1, PRR14, KBTBD3, RDH11, ADAMTS4, RNF24, ADRB2, CDC42EP3, SIAH3, DUSP6, CCDC186, PIK3CG, CDKN2C, TGFBR1, PTK2, H2BC13, PCBD2, CDC42EP4, NIPAL3, SYNGR1, JMJD1C, PDCD6IP,
SNX1, N4BP2L2, BEX3, OGA, SERPINE2, PLEKHH3, ZNF398, ARL3, JAK1, ARMCX3, MEX3D, CCDC112, ZNF467, CEP350, PLAAT3, H1-2, EIF2S3B, GMCL1, PTGR1, STRBP, HSF2, PANX2, H4C1, CEMIP2, PDS5B,
ZFAND6, AMN1, CCDC28A, MADD, SOCS3, CNGA1, TMEM59L, BIRC2, ATP8B2, FAM117B, ADO, GNG2, RALGPS1, HJV, CSRNP1, VAMP1, FAM229B, BRD4, GFPT2, COX19, APLP2, ARAP3, SIT1, ZSCAN21, CHD1,
MEX3B, ATG5, ID3, CHD9, MAP1LC3B, CDH23, SLCO3A1, TENT5C, KLF12, EPHA1, CDC42EP5, NDRG2, PDE4D, CSNK1E, FXYD1, PLEKHF1, MYADM, SNRK, PPP3R1, SRXN1, ARIH2, GRPEL2, CTR9, ZYX, RCN3,
HPD, ADPRM, SIRPG, PCMTD1, SLFN5, OXNAD1, CAMK2N1, FDFT1, PICALM, PHLDB1, RCOR3, DCLRE1A, STING1, ABCA7, WDR54, CA2, TC2N, WDR37, BAMBI, TUT7, SP140L, DBT, OVGP1, TANK, ABHD18,
NECTIN3, FBXL5, TMEM169, NRXN2, WIPI1, EID2, FPR1, RNF157, SLC16A10, AMFR, FAM50A, DBN1, GID8, DNHD1, ABLIM1, CBX4, CERK, MTMR11, GCAT, PKNOX1, CRIP1, SERINC1, PRRT3, NLRP12, IFRD1,
CHSY1, SOX4, MDM4, CDC7, SLC25A4, TIPE1, FRMD6, MST1L, DEXI, SH3BGRL2, PTP4A1, ZDHHC9, GADD45A, HECTD2, PRXL2A, METTL2A, FRMD8, FAM8A1, CDC42SE2, PFN2, RAB24, SYP, PHLPP2, POGLUT2, CCNC,
ENPP4, AP3S1, RANBP6, FNDC11, N4BP2, NR4A2, TXNDC9, CDR2, EZR, NOSIP, ICAM2, ANKHD1, ARL4C, HEXIM1, TSPAN7, NCKIPSD, VHL, DNAAF2, YPEL5, USP1, PATJ, HSD17B8, ZBTB21, PTEN, UIMC1,
RALA, DNAJB2, REEP6, R3HCC1L, B4GAT1, IST1, AKR1C3, GIPC1, TMEM121, NSUN5P2, PTP4A3, UBAC2, G3BP2, CTNNAL1, ZDHHC19, RSBN1L, EFNB2, H3C15, PNMA2, MRPS21, FLCN, CDC14C, CCL20, ARAP2, MAGED2,
DHDH, SPINK2, NAE1, TBL1Y, VWF, HERPUD2, WNT5A, CYTH1, EPHB6, TRIM27, CKAP2, SH2D1A, RRM2B, TMCC2, SATB1, TSPYL2, OLIG2, GDPD3, SPEF2, SLC25A29, NCOA3, RSRP1, ARHGEF10, CYFIP2, LMBRD1,
SHISA2, APBA2, TRPC1, SLC41A3, IL19, BMERB1, NIBAN1, RBM6, CHMP1B, H2AC8, AP3M2, MARCKSL1, FILIP1L, RSU1, ZNF287, EFNA4, PHF13, TMEM14A, MSN, MGARP, IER3, CASP8, ZFAND1, PPIP5K1, ZBTB44,
PPP1R2B, AXIN2, SYNJ1, CASP8AP2, CHCHD7, GKAP1, ANKRD6, SBK1, PTPN12, ZBTB4, PIP4K2B, ITM2B, WFS1, CDKN1C, ITM2A, ICAM4, ITM2C, RAP1BL, TRIM23, TBL1X, AKR1C4, CARD10, ELAPOR1, CD55, RNF113A,
CYSLTR1, ZNF775, ZNF22, MYH10, ZBTB20, VCF1, SNAI3, CAVIN1, BNIP3L, PRKAB2, CDK9, NKIRAS1, ZFP36L1, IL10RA, RBBP5, ULBP3, TMEM158, CKLF, ASPRV1, BICDL1, TJP3, SUN1, IL7R, H4C15, ROBO3,
MAPRE2, SCARF2, BTF3, FOXD1, DAGLB, ECRG4, MAPKAPK2, RAB27A, MALT1, LEPROTL1, ZNF580, NPAT, IL18R1, DDIT4, SRGN, ICA1, SS18L1, TRIM7, CLDN12, ASGR1, SEPTIN3, LSMEM1, HBD, H2BC11, CCR9,
SNRPN, METRN, PLEKHH2, FANCE, PLP2, CPD, HECW2, SP140, GTF2A1, ARID2, TMEM245, HBB, EIF4G3, MED1, TSC22D3, ARHGEF12, NR1D2, NMB, MBOAT7, TM4SF1, CCDC106, MED29, SLC25A37, PPP1R2, RTN2,
JAZF1, RRN3, WTAP, STK26, CYTIP, TGFBR2, GLIPR2, USP36, DENND10P1, SLFN13, DDX3X, PHF3, ARID4B, CAPRIN2, AHR, CCNB1IP1, CXADR, SP3, ECI2, PDE7A, ACP1, FCER2, H4C13, ERRFI1, NEK7,
SLC35A1, SUPT4H1, RPL13, ZP3, COA5, CDS1, TCF7, PDE5A, SRD5A1, KLRD1, ZFP90, NUDT10, PAK1, RND1, GCHFR, ENPP5, SEMA4D, TNFRSF12A, PPP3CB, KDM5A, CGN, GNA11, TPRG1L, SRSF6, RING1,
CXCR5, MLLT11, EPG5, TNIP3, YPEL2, SEPHS2, MSMO1, PALLD, FAM76B, GTPBP8, TASOR, TRPS1, PBXIP1, RETREG1, FOXJ3, EFNA1, ARHGAP12, PROS1, MRPS31, SEPTIN6, ANG, SDHAF3, ZMYM5, UAP1, RASA3,
B4GALT4, CNTNAP1, CAMLG, MXI1, WWP1, NUFIP2, UBE2D3, GTF2IRD1, MAP3K6, CD53, PPFIBP1, FCRLB, CLCN3, DYRK3, CEP70, NAA16, CSNK1G3, HACD3, UBQLNL, CLYBL, TULP4, ITGB7, ATP7B, GPAT3, THEM6,
PID1, SAMSN1, SSH1, LRIF1, SP1, ZDHHC11, LMBR1L, ST6GAL1, MAST1, SEL1L3, CES1, NIPBL, ACTRT3, HSD17B6, TMEM167B, KLC1, NCOA7, TCFL5, SLC30A7, CYP2R1, JUP, PRKCA, VAMP4, SAXO6, FEZ1,
MKNK2, CD2AP, PASK, TCAIM, RBMS1, TPM1, ZNF346, IL6ST, ERN1, TBC1D8, SPIN1, CYP4F22, PNISR, KDELR3, ZNF786, FBXL16, PDP1, PPP1CB, FAM13A, GRAMD1C, MYO1C, YBX2, SWT1, H4C9, SLC2A3,
AMMECR1L, SMAD7, ASB6, RIMS3, FAM216A, NFX1, PPP1R13B, ENO2, CADM1, ABHD8, PURB, PPBP, SDR39U1, NCK2, PRRT2, JARID2, RPL37, LBH, CCDC66, AK1, SLAIN1, AMOT, SERPINI1, PRKRA, FBXO32,
TSHZ1, NR3C2, DPYSL4, SIRPB1, NEDD4L, ERBIN, RASAL1, ID2, SMAGP, RNF144A, SERINC3, ASNS, UPK1A, FOXA3, FYCO1, ZRANB1, USP47, MAPK3, ZNF526, DCAKD, CLK1, FLYWCH1, NBR1, USP33, IL20,
CHGB, SLC2A14, TNNT1, DCUN1D1, MYLIP, TREM1, IL24, EXTL2, ASCC1, F11R, GPR160, KAT8, GPN2, MEIS3P2, RNF114, ZNF791, SLC39A6, GSPT2, PODXL2, CD96, STX1A, AGRN, CYP1B1, HNRNPH1, USP49,
TNRC6B, SNRNP48, PPP4R2, FOXD2, TMEM25, CYP1A1, ELOVL5, PKN2, JSRP1, CXCL5, IRS2, IRF2BP2, EPDR1, SRSF5, EAPP, SYNRG, CGGBP1, JPT1, TMEM123, CBR3, MRFAP1L1, CLSTN3, PCSK5, WNT1, RASGRP1,
ADGRL1, SMIM14, GGA2, ZNF148, MAGEH1, FBXL14, LZTS3, FIGNL1, GLCE, ROCK2, FZD3, ADCY4, RBL2, IER5, GPC2, ETS2, PPM1N, PLLP, NUCKS1, KLF2, SAMD14, TRMT10C, BCL11B, MTURN, TMEM44,
H2AC4, RRAS, ALPI, MYH9, GZMA, DDAH2, UBE2H, CD9, NPM2, FBXO9, CDCA7L, CATSPER2, PRKAA1, FLI1, PRDM8, ZNF219, GPR18, PAXBP1, GPRIN3, CBX2, ARHGAP32, POLR2J, UBE2B, QPCT, RAB12,
H1-4, MLLT10, IGSF3, LAPTM4B, MICA, NUDT21, CALY, PDCD4, CEP68, NIN, MORF4L1, CALML4, ZNF585B, CTSF, MYO1D, RGS18, TCEAL3, ELFN2, SCOC, ETS1, TUFT1, DCTN6, H4C3, CDC14A, ISCU,
TPST1, HOXB7, MEIS3P1, MEIS3, PYGO2, FOXN2, CAPN5, SERINC5, PCMTD2, NFKBIZ, TNFRSF10A, NSMCE3, CNN2, TSNAX, IFNAR2, AMD1, FOXO1, ZNF274, PAPLN, THBS1, IZUMO4, MARCHF6, TMEM70, STPG1, CRBN,
CNST, DUSP8, TIPARP, ROCK1, STXBP3, RAPGEF3, CNFN, MAP4K2, FGF11, ELAPOR2, PKN1, ZRANB2, KIAA1958, OSBPL8, FLT4, THEMIS, DLL3, IL17RA, RYBP, DENND6A, SACM1L, ZC2HC1A, MAP1LC3B2, ABRAXAS1, TMEM106C,
PRKCB, SYT11, H4C2, DCXR, GSE1, MFGE8, SOS2, RAP1A, ZNF541, H2AJ, RPS6KA5, PIK3C2A, CALCOCO1, MYOM1, TSPAN5, IL3RA, ARRDC2, PIGX, ZDHHC13, DNAJB14, GPC3, TLCD5, ZCCHC24, RAB33B, NRGN,
GNL1, MPHOSPH8, ACVR1, MAOA, CDC14B, PRR7, ADAM28, FHOD1, AKAP13, CXCR4, CAMSAP2, RRAGA, TKTL1, ELMO2, CLN5, FBLN2, OLIG1, ZFP2, PKIA, STMN3, NCK1, TUBA4A, LRRC20, CRY1, EIF2S3,
PIAS3, RBM12B, RAB11FIP1, FHL1, TSC22D1, SEC24B, WAC, TLE3, NOL9, ITGA1, CDC16, RNF149, LEF1, NKX3-1, MEP1A, TOB1, ZNF250, HNRNPLL, PLEKHA5, CPT1C, TNFSF9, FNBP1L, UTP3, SUSD3, FAM181B,
SF3B1, LYRM7, ZBTB43, PFKFB2, GPD1L, TRAPPC2, AQP3, CYLD, YAP1, WDR26, FOXC1, TIMP1, CCNY, ADAMTSL5, HTRA1, ATXN3, NKTR, AKIRIN1, ALPG, ABTB1, TMEM41B, CLIC5, DKK3, BTG2, LTC4S,
CIRSR, PGM2L1, WNK1, MYOM2, TBC1D15, PDZD4, GDPD5, ELOVL4, RNF122, KHDRBS3, RABGEF1, ADAMTS6, NLRP3, NAPB, KCNA3, VAPA, CIB2, ANAPC16, ATP23, ALDOC, GRK5, MAGT1, AVIL, POLR1D, ETV3,
EVA1C, GK5, RNASE4, CSNK1A1, RASSF1, CRISPLD2, CKB, AGTPBP1, PPDPF, CUL3, LRG1, JUN, CAB39, HOOK2, DPEP3, NKD2, TLCD3B, APOLD1, ULBP1, CDC50B, CLEC5A, TMEM154, PPP1R13L, PIK3CB, HSD17B11,
NPTN, NTNG2, VCL, ARL6IP5, CD99, LCOR, TEAD2, SPRY1, ZFP36, CXCR6, MAP3K8, UHMK1, HSPA2, ZNF518B, HEY1, NLGN2, ZNF281, TAF15, PHAX, RAD21, POLR2J3, DUSP16, KLF10, WNT10B, TRIM2,
CLEC1B, RGS9, CAMK4, TRAPPC8, IL16, TNFRSF1B, SF1, PRKD3, MAP3K2, MMRN1, TMEM74B, SH3YL1, GABBR1, NOTCH1, RAB11FIP5, NUDT11, BNIPL, SVIL, ZMYM2, FYTTD1, MYT1, NEDD4, OLR1, MANSC1, KIAA0319,
MBP, HERC1, CCNA1, CRACDL, ZNF821, RNASE3, VCAN, RCN2, MFHAS1, EGR1, RARS2, TCEA3, FAN1, ATP1B2, CREB1, GCLC, SPATA2L, NR2F6, PLCD3, PKN3, MTSS1, TAF9B, SLC44A1, SPTBN1, MICB,
PLEKHA8P1, ZNF607, NDRG3, CPEB1, B4GALNT4, DNAJC14, SKAP1, P2RY10, SH3KBP1, DOK4, MESP1, NIPA1, FOXP4, BRWD1, PCYOX1, ARMCX5-GPRASP2, FGF9, PAFAH1B3, ACYP1, YY1, SYNM, RPAP3, CCM2L, CLEC2D, PLCD1,
DEPDC7, DEK, GNA13, DIXDC1, SLC17A7, LRP11, ULBP2, RAI2, DUSP2, PNPLA2, ACP6, RELL2, TAFA1, ASAP3, PRPSAP2, GMCL2, NFIA, PAM, ZBTB25, CDK19, GAD1, FLNB, SEPTIN11, LRATD2, FAM184A,
CR2, ADCY3, INSIG1, TUT4, KMT2E, CD69, HPSE, FOXO3, PLEKHA8, CDKL3, ZDHHC11B, SNN, TMEM52B, PPP6R3, IGIP, MAP4K4, KLF9, DOCK3, CACHD1, PELI2, POMGNT2, RNASE2, ABCG1, ARG2, SGCE,
FOXO4, PRKAG2, TNFSF4, SSR3, THEMIS2, LRIG1, AHDC1, CCSER2, SLC25A51, ADNP2, RGS2, CAMK2G, MCM8, TCEAL8, ATP2B4, SLC25A23, TTC17, YTHDC1, VIPR1, TTC21A, BTG1, FXYD2, TNFAIP3, RBFOX2, PTGS2,
ANXA11, TM7SF3, RPP25, ATP6V0E2, PLAG1, CD46, ATL1, PMEPA1, MGP, GPX3, MTPN, ZNF644, FAM168B, TUBD1, VPS36, HOOK1, DLL1, SORT1, CPEB3, STARD10, ZNF217, HNRNPDL, CXCR2, H3C13, RNF38,
ZBTB40, MRGBP, UBE2V2, FAM117A, RASA2, ASF1A, CPT1B, ZBTB16, INSIG2, JOSD1, SESN1, PTPN22, KCNS1, DYNLL2, RSL24D1, RARA, KATNAL1, DENND2C, JAKMIP3, AKR1C2, PLEKHA1, SLC11A1, UGCG, GPRASP2, RPS6KB1,
LYPD3, FAF1, RASSF3, BRK1, JAML, ALCAM, PERP, YAF2, FOS, SUSD4, NMRK1, PRPF6, SOX8, TRNP1, EEF1A2, H3C14, KLHL24, LNX2, AKR1C1, KAT6A, GPHN, SLC17A5, TGFBR3, MSX1, MRFAP1,
ODAD3, CARD19, DHRS13, SV2A, SLFN11, COQ3, KRAS, ANKRD55, REV1, ADARB1, PHIP, RAPGEF1, SCAF8, ZFP42, NSUN5, CBX7, EPB41, SCG3, RAP1GAP, TRIB2, CHD7, RPA1, POU4F1, H2BC5, BIVM,
ADIPOR2, TSC22D2, SLC16A3, H3-5, RPS6KA3, CDK2, CES1P1, SMAD3, NABP1, PGBD2, PPM1B, RRN3P2, MAP3K7CL, SLC38A1, SPEG, GRIN3B, TUBG2, PSIP1, DOCK9, SAMD3, CRYGS, PPP4R3A, ATP6V0A1, ANXA1, UBE4A,
KRT2, BACH2, FBXO3, PCNX2, POC1B, RBBP7, MATR3, L3MBTL3, ARFGEF1, PTGER4, FBLN5, AGO2, BMPR2, ARMC1, SLC22A17, KMT2A, FADS3, ERP27, CEP85L, RICTOR, SSTR3, CDC42SE1, FAM13B, FGFR1OP2, HSD17B7,
CCDC92, SYTL2, IRF6, ZSWIM1, KMT2C, DYRK2, EVI2A, TNFRSF10C, HEBP2, BAIAP2L1, AFF4, MTMR6, CADM4, GLS, KRT18, SON, RPS18, SERP1, PGRMC2, NUP54, HRK, CITED2, LPAR6, PDE3B, MBNL1,
CD86, HDAC3, SORL1, DGKD, PGAP2, TAGAP, MPZL2, JAG2, CDKN1B, CAVIN2, SMARCD3, TPTEP2-CSNK1E, IRAK2, PPP3CA, CD300LB, DNAJC18, SEPTIN4, SAV1, PURA, RUNDC3B, NCKAP1, CASC3, PLS1, H1-10, EIF2AK4,
PELI1, NPAS1, ARGLU1, TSHZ3, KLHDC2, OCEL1, REEP5, TSEN15, ARMCX2, WDR47, GGH, EML4, YPEL1, L2HGDH, H4C8, DEPP1, ST8SIA4, SCAMP5, PPP4R4, TAF7, HIVEP2, H3-3A, MRPS6, PPFIA3, SOX18,
VNN1, HPS3, DLK2, STAT4, TUBB4A, TSPAN9, MST1, AKAP17A, ZNF25, ARRDC3, B4GALT1, ZNF365, USPL1, PCMT1, CEP95, TCEAL5, MXD4, UBA6, GNG11, MTARC1, TRA2A, SNURF, H4C5, ANK3, EIF5A2,
TLE4, GFI1, SH3BP4, TCEAL9, SLC35E1, MAP4K5, BCOR, RAPH1, PIP4P2, STAG3, F5, FAM241B, DNAJC28, SUCNR1, RB1CC1, GNG8, CXXC4, CD1D, FAM53C, GARRE1, KLHL3, PIAS1, NXPE3, GOLM2, SNAP23,
RASGEF1A, SERPINB2, MPZL1, PCGF2, NRM, TOPORS, DYNLT3, AASDH, TMEM71, UBE2D2, CD82, APAF1, ACAP2, RAB3IP, UTP23, SAP18, H4C14, PTH2, MECP2, NEK1, COX20, COL9A2, PCSK1N, SLC16A11, STK17B,
GSTM3, NFIL3, CMTM4, BCL9, KLHL22, LHPP, RLN2, TTC3, PAPSS1, PCBP2, ATP6V1E2, USP32, ELOVL3, ARFIP1, GTF2A1L, PTK2B, NFE2, SLCO4C1, BMF, BLOC1S4, RAB22A, TGFA, LAMA5, CLEC12A, PIANP,
QTMAN, CAMTA1, SLAMF6, ZNF585A, DDX50, NRTN, ADD3, ITGB1, CROCC, LRCH3, SETD2, LDHB, CDC37L1, PRAF2, RCOR2, MXRA7, RBM33, SNRPD3, ZCCHC7, YES1, GALR2, TNFRSF10D, HELZ, ACSL4, DACT3,
RHOC, SYNJ2, SELENOM, LRRC8D, HBA2, KIZ, TLK1, ATP5IF1, BSPRY, DIDO1, ANKDD1A, TENT4B, YPEL4, ADGRA2, ALPP, PTPRA, DHX40, PLXDC1, ARID4A, TNFRSF10B, CAPN7, PTCH1, EPHX2, ZFR, ARL6IP6,
PIK3R1, BET1L, PFKFB4, SLC4A8, NRCAM, PPP1R12A, P3H3, COL1A1, SLC71A1, ANKHD1-EIF4EBP3, CLIP3, GTF2B, MICAL1, SLC5A3, NR3C1, ZMAT3, YPEL3, ELF2, BCL6, POLR2J2, TSPAN2, AKAP17BP, RECK, CLDN7, VEZF1,
RIC8B, HABP4, SCAND1, KLRG1, RTN3, HS2ST1, HBA1, ANKRD10, PRUNE1, H1-3, PLAC8, H4C12, TRIP10, RAP2C, UBA3, MXD1, HLTF, BAG3, HPCAL4, CUBN, PRDM1, POLR3GL, ARL4A, S1PR1, DENND10,
ARL14EP, SLC75A1, CCM2, BORCS6, KISS1R, CAMSAP1, REM2, CGRRF1, FYN, AIG1, RFTN1, USP6, OGT, CD5, RYK, FAM131A, SLC35D4, MSRB3, MT3, LILRA5, RUNX2, NOD2, WDR82, SERPINB7, KLHL32,
CFDP1, RLN1, DPYSL3, NRIP3, SAR1A, H4C11, FAM107B, SETD6, MOB3B, ESPN, SPATS2, RHOBTB3, BRSK2, FXYD7, SLC25A52, LRRC1, SIRT4, NFRKB, CYP2U1, SLC25A25, DCAF6, GAMT, LY9, ERBB3, ZC3HAV1,
F2RL1, USP34, SPOPL, DCHS1, CNN3, HAUS2, H4C16, DUSP1, SFMBT2, LRRC56, GSTO2, COL18A1, TPP2, TMEM120A, KBTBD11, SPG7, CREBZF, CCNT1, RLF, TUBB3, EEF1D, SLC26A6, GPCPD1, RCBTB2, SAMD1,
TMEM145, HSDL2, CCR4, NSMF, SMAD5, RBM17, STAG1, FSD1, RAB37, ABCB1, STX6, BIRC3, GNG7, PNN, PLEK2, SEC62, RASSF5, CD44, ZFP14, PHF20, NMT2, SYTL3, TEX14, GAL3ST4, GPR171,
CTNNB1, MAMLD1, FBXO34, POMC, FRMD8P1, WDR33, RAB3C, ISYNA1, CRIP2, MEF2D, UNC45A
